# DC-59-NQ20_10uM

Organism: Homo sapiens
Source: Harmonizome dataset NIBR DRUG-seq U2OS MoA Box Gene Expression Profiles
Set type: drug perturbation
Association: gene-drug perturbation associations by differential expression of gene following drug perturbation
Measurement: gene expression by RNA-seq

Dose=10uM, Vx-702, P38a kinase inhibitor targeting MAPK14 (Novartis, 10341154)

Increased expression (152):
S100A2, RPS15, FAU, MT1E, ROMO1, TAGLN, RPL37A, UBC, KRT17, GSTP1, ATOX1, C19orf33, SSR4, RPS14, UBA52, MZT2B, S100A6, TIMP1, RPL28, NDUFB10, RPS27, CCT7, NDUFA11, MLF2, BLVRB,
RPLP2, RPL38, NME1, IL18, MYL12B, RPL18A, PSMB3, COX8A, NDUFA3, SNRPD2, LGALS1, MICALL1, PSMB6, RPLP1, TAGLN2, RPS3, NDUFA9, PYCR1, COX5B, COX6B1, MRPL52, CSRP1, NDUFB7, RPS5, HSPB1,
KISS1, GADD45GIP1, PCSK7, MT2A, TRIP6, HCFC1R1, FIBCD1, ISG15, TMEM258, MTLN, TSPO, EIF4EBP1, DNPH1, OCIAD2, POLR2L, YIF1B, MFGE8, PAFAH1B3, TXNRD2, MRPS34, TRAP1, RUVBL2, SCO2, MRPL36, OLFML3,
C12orf57, POLR2F, ALPL, GSDMD, MAP7D1, RPL35A, DTYMK, MRPL14, CD81, SNU13, SHISA5, POLR2I, GALE, CST3, MZT2A, RPS19, OAZ1, PRDX2, PTPRF, UQCC3, DGCR6L, AP1S1, UQCR11, TWF2, SNRPB,
NF2, EIF3G, FES, P4HB, RPS29, RPL31, PHB2, ARC, MYDGF, SGTA, ZNRD2, C5orf46, ERGIC1, NOP16, RPL15, RPS7, SYTL3, TMEM160, SSNA1, EIF5AL1, HMGA1, PTGES2, MYL2, RBM38, TMEM256,
RPS9, GALK1, CLIC1, LGR4, CLMB, GUK1, MYL9, ASL, ZDHHC8, METRN, POLR2E, GPX1, METTL26, NTHL1, TRPM2, LRRC75A, PSME2, NDUFB4, ZNF221, TMEM9, ZFAND2A, APEH, CCDC85B, PAIP2, NDUFA13,
PSMD1, NAA38

Decreased expression (58):
- MCM3 (minichromosome maintenance complex component 3)
- ID1 (inhibitor of DNA binding 1)
- DHRS2 (dehydrogenase/reductase 2)
- PKM (pyruvate kinase M1/2)
- RRM2 (ribonucleotide reductase regulatory subunit M2)
- XPO1 (exportin 1)
- KPNB1 (karyopherin subunit beta 1)
- EEF1A1 (eukaryotic translation elongation factor 1 alpha 1)
- NFKBIA (NFKB inhibitor alpha)
- HNRNPD (heterogeneous nuclear ribonucleoprotein D)
- CLPTM1L (CLPTM1 like)
- CENPF (centromere protein F)
- TLN1 (talin 1)
- PGK1 (phosphoglycerate kinase 1)
- POLR1A (RNA polymerase I subunit A)
- SENP1 (SUMO specific peptidase 1)
- SMIM10L1 (small integral membrane protein 10 like 1)
- LAMTOR5 (late endosomal/lysosomal adaptor, MAPK and MTOR activator 5)
- RAN (RAN, member RAS oncogene family)
- SARAF (store-operated calcium entry associated regulatory factor)
- RPS4X (ribosomal protein S4 X-linked)
- YBX1 (Y-box binding protein 1)
- PCLAF (PCNA clamp associated factor)
- DDIT4 (DNA damage inducible transcript 4)
- MAGEA1 (MAGE family member A1)
- RBM3 (RNA binding motif protein 3)
- TMSB4X (thymosin beta 4 X-linked)
- MEPCE (methylphosphate capping enzyme)
- ATP6V0C (ATPase H+ transporting V0 subunit c)
- CCN2 (cellular communication network factor 2)
- HSPA1A (heat shock protein family A (Hsp70) member 1A)
- NOLC1 (nucleolar and coiled-body phosphoprotein 1)
- HNRNPA1 (heterogeneous nuclear ribonucleoprotein A1)
- FTH1 (ferritin heavy chain 1)
- EIF1 (eukaryotic translation initiation factor 1)
- TUBB6 (tubulin beta 6 class V)
- SPG21 (SPG21 abhydrolase domain containing, maspardin)
- HNRNPM (heterogeneous nuclear ribonucleoprotein M)
- CNN2 (calponin 2)
- ACTN1 (actinin alpha 1)
- EIF4G2 (eukaryotic translation initiation factor 4 gamma 2)
- SRP14 (signal recognition particle 14)
- FEN1 (flap structure-specific endonuclease 1)
- HINT1 (histidine triad nucleotide binding protein 1)
- HNRNPAB (heterogeneous nuclear ribonucleoprotein A/B)
- HENMT1 (HEN methyltransferase 1)
- ZNF740 (zinc finger protein 740)
- RPL9 (ribosomal protein L9)
- DDX5 (DEAD-box helicase 5)
- PTMA (prothymosin alpha)
- INTS4 (integrator complex subunit 4)
- MUSK (muscle associated receptor tyrosine kinase)
- SIN3A (SIN3 transcription regulator family member A)
- URI1 (URI1 prefoldin like chaperone)
- RPL27A (ribosomal protein L27a)
- DHX9 (DExH-box helicase 9)
- HNRNPA2B1 (heterogeneous nuclear ribonucleoprotein A2/B1)
- SFPQ (splicing factor proline and glutamine rich)

Link: https://pubchem.ncbi.nlm.nih.gov/compound/10341154
